Organism: Homo sapiens
Source: Enrichr library Ligand Perturbations from GEO
Set type: genes differentially expressed after treatment with a ligand
Resource: http://www.ncbi.nlm.nih.gov/geo/

Up-regulated or higher (295):
NEK7, TBC1D19, CFB, ZNF217, TCEA1, UCP2, PLSCR1, ADH1B, PPP2R2B, CCN3, STXBP6, EIF1AY, COLEC12, AHNAK2, FOXD2, RNF144A, NEURL1B, BHLHE40, HSPA2, CPNE8, CA12, B4GALNT1, ZBTB38, HOXA5, RARB,
FCHSD2, TWIST1, MBP, MOXD1, SYBU, CTXN1, TRPC6, TMEM256, EDNRA, MMP11, PLEKHF1, CPXM2, WFDC1, BCHE, CHSY3, EIF4E3, SOX9, MT1X, GUCY1A1, H2AC25, REEP2, PLCE1, ST3GAL5, LIPG, HTR2B,
BTBD1, PARM1, REEP3, AFAP1L2, IL6, DEPP1, PCDH10, NLGN4Y, PROS1, LZTS1, AUTS2, CCDC74A, SSTR1, CHRDL2, PKDCC, PGAM1, EDIL3, CCDC3, CDH10, ULBP1, GNG2, PRSS12, PCDH7, KHDRBS3, AMOT,
PLOD2, SCN2A, OSMR, NTNG1, PPP1R12B, USP9Y, FAM180A, IGFBP2, RPS4Y2, NRP1, XG, NR3C2, CKB, FAM162B, NT5E, SNAR-A1, FNBP1L, PDLIM3, ATP6V0E2, POSTN, EIF3CL, SSPN, SLC44A2, GCA, TPI1,
SUSD3, CSDC2, DBI, SFRP1, ELAPOR2, TCIM, GPSM2, GSTO2, ALDH1B1, CBLN2, PDLIM5, CACNG6, APCDD1, CD99, PPFIA2, ITGA5, DES, RPS4Y1, TMEM100, NAMPT, HGF, CCDC136, TSTD1, CXCL12, POTEE,
INMT, ZFP36, SLC14A1, CIB2, CNTNAP1, GUCY1B1, MEX3B, NFIA, CACNA1H, SYNM, SCARA3, TMEM158, CDA, GALNT13, SOCS1, GALNT12, TMEFF2, FASN, STMN3, GPR63, EBF1, COL4A5, COL11A1, PRSS3, RAMP1,
SPINT2, LMOD1, MAOB, CDH13, MICAL2, SPEG, ALDOC, LOXL4, NPY, STING1, SLC25A6, A2M, TENM3, SATB2, RBPMS2, SCRG1, ADAM23, ABCB1, AP1S2, TGFB3, GREM2, FMN2, SULF1, FLRT2, NKX3-2,
STAC, LAMA5, CDH6, COL8A2, OR51E2, PLAAT4, NES, MALL, WASHC2A, HCLS1, TUBB3, RASL12, MMP23B, PRUNE2, NEFM, KCND2, FN3KRP, BACE2, RGS17, CAVIN2, CST1, ADIRF, DPYSL4, SACK1D, HSD17B6,
LRFN5, ALCAM, ISL1, CRIM1, FABP3, NOTCH3, MSRB1, CNTNAP3, MAOA, ARMC9, HEYL, PRR16, PGAP4, KDM5D, SERPINA3, ACTA2, AK4, SEPTIN10, RUNDC3B, TSPAN8, RGS4, CCDC178, ADGRF5, MYBL1, TM6SF1,
PAX8-AS1, EFNB2, WWTR1, SERPINI1, RTN1, NINJ2, CCDC167, FKBP9, CRIP2, LRIG1, PLAT, ERRFI1, SPINK13, COLGALT1, TINAGL1, NEFH, TSPAN5, ACTG2, FAM43A, SLC8B1, ANKRD37, TAGLN, MDFIC, PPP1R14A, KCNS3,
ELOVL6, TRIB3, TNS1, MAP1B, PNLDC1, OLFML2A, SYT1, GABRA2, ITPKA, SGPP1, B4GALT6, SLC38A11, PKP2, HOXA6, PLPPR4, BAALC, KRT19, TPK1, NT5DC2, HSPB8, FAIM2, CAV1, MMP16, MCUB, CPE,
ADH1A, SCD, IL1RAPL1, LOC729970, ACSL3, STMN2, GTPBP6, PLA2G4A, CSPG4, MET, ITGBL1, TMEM54, TSC22D1, FGF9, CDC50B, ADH1C, RGS7BP, EEF1A2, SYNGR3, METAP1

Down-regulated or lower (305):
PTN, FZD4, ADM, BMP2, PRR5L, IVNS1ABP, CLDN11, PMEL, CABCOCO1, PDE3B, ZNF439, S100A4, JUP, MMP3, VGLL3, SLC22A15, PAQR3, MYO1B, ASS1, GPNMB, BST2, LMOD3, STXBP2, GREM1, C1QTNF1,
CCND2, HOXD11, CYTL1, TNFRSF1B, RHBDL2, GPRC5C, TTC39C, FBLN5, IGFBP6, ADAMTS9, PDE8B, NSG1, LRRC37BP1, CFD, EDN1, DPP4, PSG5, CYP26B1, TMEM176B, AOX1, IGF2, CTSK, TRABD2A, TEK, UST,
TIGD2, CYP2S1, TBX3, TRPV2, EMILIN2, ALKAL1, LOXL3, DENND2A, ATOH8, LRRC2, VWA5A, ADAMTS3, ANO1, OLFML3, SNORD13, VTN, PROM1, NDN, RARS2, ATF5, SRGN, CDK6, ADCY4, CXCL6, GRAMD4,
CRISPLD2, CD14, SLC25A36, SRPX2, PTDSS1, MMP10, PRXL2A, P3H2, NDFIP2, NYNRIN, FZD2, ASPA, IL32, IGF2BP3, SEMA4D, LINC00968, CHN1, PAPPA, HDIP1, F10, FSTL3, LHFPL6, NR1H4, ARHGAP28, CASP1,
ALPK2, MAGT1, SERINC2, TTYH3, TMT1A, FGF2, GALNT5, PRICKLE2, CLEC1A, ANGPT1, FRAS1, LMCD1, RDH10, STOX2, ZFHX2, CYGB, SULF2, CLIC6, MYO6, NABP1, RNA18S5, PDPN, RIPOR3, C1orf115, MCU,
ACKR3, GNA14, TIMP3, MIR181A2HG, RECK, MAP3K1, PNMA2, CCL11, SPON1, CYP11A1, HOMER1, SLC2A12, LAMB1, HBD, JMY, MMP12, KLHL23, SARM1, SLC5A8, PRPS1, PEAR1, CSMD2, MCOLN2, MMP1, RAC2,
C3orf70, ALDH1A3, TFAP2A, CD47, HLA-DMB, RHOU, AKR1B1, B4GALT4, CLEC11A, PSG1, BOC, SLC40A1, RBP1, TMEM237, HLA-DMA, SMYD3, PRDM8, SELENOP, BDKRB1, PTPRM, SERPING1, MXRA5, PSG6, SLC1A1, SERPINF1,
ENOX1, ICAM1, FAM117B, ANKRD13A, TESK2, FAM124A, GGH, GRK5, GJD3, LYPD1, OXTR, GLI3, FOXF2, KCNS2, SAMD5, LOC100128288, MN1, EBF3, FABP4, SGCG, FLRT3, ERVMER34-1, PSG9, DOCK8, KIT,
NAA60, RASGRP1, RGS2, PSG3, MGP, NTN4, DOCK8-AS1, HLA-DPA1, SHC3, CARD9, BDKRB2, CTSC, KISS1, PSG7, CADM1, USP46, SPATA22, TMEM132A, SLC16A14, OPN3, PRKG2, COCH, TCF12, BMP6, TSPAN13,
ADAMTS5, ADAMTS1, FAM89A, TMEM176A, L1CAM, CLMP, EPSTI1, SNORD3C, MCOLN3, UPK1A, CD1D, STK38, MFAP5, TMEM97, ID3, KRT7, DSP, BICC1, RIPK3, FAM78A, OAF, CRLF1, PENK, MMP2, NXT2,
ZNF702P, NIPA1, TP53I11, TENT5C, IRX3, RNF182, ACVRL1, PAPLN, FRMD3, LRRFIP1, GPR137B, SBSPON, JARID2, PLAC8, SPON2, MFHAS1, KYNU, PLAC9, ISL2, CH25H, DEPTOR, DAAM2, CCDC85A, SLC39A8, SCUBE3,
SC5D, SLC71A3P, PCSK1N, STARD8, ADAMTS19, SNORD3A, VWCE, ANXA3, FAP, ATP8B4, GALNT15, LDB2, INTS8, SCARB1, ADAMTS6, DNAI3, ID1, BST1, CEP152, SOD3, CXCL1, RASL11B, SMAD6, NREP, PSG4,
CMYA5, SLC38A4, LUM, MEDAG, CGA

Gene list: interleukin-6_human_prostate fibroblasts_GSE68164_ligand:238
Study: GSE68164
